Silenced gene: ZNF189
Species: Homo sapiens
Database: CM4AI KOLF21J CRISPRi Gene Perturbation Atlas, Harmonizome

Up-regulated genes (256):
PXYLP1, CBLN3, IL37, SIX2, TMIGD3, CCDC154, PTH2, SIRPB2, NPHS2, NPR3, HLX, C10orf53, ITPKA, TGM3, CPA2, TBC1D3L, PGPEP1L, CLRN1, NMUR2, GPD1, PRELP, LOC124904411, C16orf54, GABRA1, SLC5A9,
MAST1, C1orf162, LRRC20, SSTR1, TSPAN1, S100Z, NANOS1, RGS4, HBA1, BMP8B, NEU4, PTGS2, GPT, SLC6A9, CCNB3, SLC16A5, GPR179, CABP4, ACAN, PAX2, AGT, MID2, CD28, PKP1, OR5A1,
PPP4R2, SPATA22, SDR9C7, SLC38A8, WFDC13, TEX26, SMIM17, PLAAT4, OXER1, PCYOX1L, PATE2, CNGA4, ARHGAP15, MISP, TRAM1L1, GDF7, KTI12, TUBAL3, C15orf62, ANKRD30A, DPEP3, SESTD1, FGD2, OR52A5, SLC45A2,
VAV1, NXPE2, CFAP107, RHCG, SAMD11, PIWIL3, SCN3A, NPC1L1, PRDM14, TMPRSS13, TMPRSS11E, PKHD1L1, TBXT, SPI1, NLRP3, SOWAHB, IFNE, B4GALNT1, HGH1, OTP, PDILT, ASB6, FBXL18, NLRP5, TPTE,
CCDC30, GOLGA6C, RIGI, FPR1, NDST4, HSF1, RETREG3, TCEA3, PDE5A, IGSF21, TF, ADH1A, HSPA4L, BIRC3, RNASE9, INKA2, VPS11, CLDN11, PCDHA7, GATA4, YBEY, CD8A, SPINT4, APLN, AADACL4,
MYD88, TBC1D28, NXPE1, MYOCOS, LEF1, RASA4, PGAM4, SLC9C2, ADH4, CXCL11, LRRC55, FAM167B, MS4A4A, HAMP, NKX6-3, MCHR1, PLAGL1, ABTB1, SSTR3, FUT8, BAAT, ARHGAP1, TSPAN8, PRSS36, PLXNC1,
CSAG1, OR2T8, CPO, CAMK2B, ITGAD, SPACA1, IL1A, CSE1L, IL2RA, SLC22A24, FFAR4, BIN2, OR2A1, MUCL3, GATA6, WFDC10A, NRROS, YPEL5, PHF21B, GARIN2, HAS2, SHBG, PDE7B, SLC11A2, ALDH8A1,
ETV7, ABHD18, ARSF, CHRM1, C17orf114, ELOA2, JCHAIN, EBF2, CD48, MS4A4E, PLA2G4E, MYBPHL, GCNT3, CDK13, C18orf63, HSPB9, OR1B1, RILPL1, CLEC9A, ZNF664-RFLNA, BAHCC1, CATSPERD, B3GNT8, AMPD1, POR,
PRB4, FAM90A11, OR6J1, C2orf66, CIDEA, NCF1, ECE2, GDF10, CA12, YIPF7, NIPAL4, AKR1A1, TYR, KLRF1, IZUMO3, ZBTB16, MYZAP, SGCG, CLCNKA, LILRB4, CILK1, DIRAS2, TMEM100, LIPC, HK3,
LRRN3, NPPB, MAP3K2, NANOGP8, DLK2, ADAD2, CCDC194, LMX1A, TMEM132C, C7orf57, GJB1, ARHGEF28, ASCL1, BRF1, OR2A12, ADAMTSL5, CACNA1S, IL33, LRRC43, TCAP, SLCO1B3, KLHL8, KRABD1, LYNX1, OR13A1,
ANGPTL7, ADAM2, WNT7B, ATP1A2, USP50, TMPRSS12
